haloperidol-1955
Homo sapiens, Harmonizome dataset CMAP Signatures of Differentially Expressed Genes for Small Molecules

Set type: small molecule perturbation
Association: gene-small molecule associations by differential expression of gene following small molecule perturbation
Measurement: gene expression by microarray

Increased expression (100):
- KLHL3 (kelch like family member 3)
- EIF2AK1 (eukaryotic translation initiation factor 2 alpha kinase 1)
- IKZF1 (IKAROS family zinc finger 1)
- ANXA6 (annexin A6)
- SMG5 (SMG5 nonsense mediated mRNA decay factor)
- PDCD4 (programmed cell death 4)
- SREBF2 (sterol regulatory element binding transcription factor 2)
- TTLL4 (tubulin tyrosine ligase like 4)
- ELF1 (E74 like ETS transcription factor 1)
- ZFTRAF1 (zinc finger TRAF-type and ring finger containing 1)
- RNF24 (ring finger protein 24)
- TIMM10B (translocase of inner mitochondrial membrane 10B)
- SLC35A3 (solute carrier family 35 member A3)
- SFTPB (surfactant protein B)
- CHKA (choline kinase alpha)
- PXN (paxillin)
- MYL9 (myosin light chain 9)
- CYB561 (cytochrome b561)
- ZSWIM8 (zinc finger SWIM-type containing 8)
- ZNF211 (zinc finger protein 211)
- ABCC3 (ATP binding cassette subfamily C member 3)
- DRP2 (dystrophin related protein 2)
- OSBP (oxysterol binding protein)
- CHST3 (carbohydrate sulfotransferase 3)
- MRPL57 (mitochondrial ribosomal protein L57)
- PHKG2 (phosphorylase kinase catalytic subunit gamma 2)
- CBX6 (chromobox 6)
- HSPG2 (heparan sulfate proteoglycan 2)
- CIZ1 (CDKN1A interacting zinc finger protein 1)
- EFNA1 (ephrin A1)
- NOL3 (nucleolar protein 3)
- SMG7 (SMG7 nonsense mediated mRNA decay factor)
- KCNK1 (potassium two pore domain channel subfamily K member 1)
- MACROD1 (mono-ADP ribosylhydrolase 1)
- AKAP13 (A-kinase anchoring protein 13)
- CTNS (cystinosin, lysosomal cystine transporter)
- PSMD11 (proteasome 26S subunit, non-ATPase 11)
- ITPR3 (inositol 1,4,5-trisphosphate receptor type 3)
- EXOC3 (exocyst complex component 3)
- FZD8 (frizzled class receptor 8)
- PCSK7 (proprotein convertase subtilisin/kexin type 7)
- HLA-G (major histocompatibility complex, class I, G)
- SLC4A2 (solute carrier family 4 member 2)
- SRC (SRC proto-oncogene, non-receptor tyrosine kinase)
- FGF1 (fibroblast growth factor 1)
- WHR1 (winged helix repair factor 1)
- CDC42EP1 (CDC42 effector protein 1)
- ASCC2 (activating signal cointegrator 1 complex subunit 2)
- HERPUD1 (homocysteine inducible ER protein with ubiquitin like domain 1)
- LPIN1 (lipin 1)
- MED27 (mediator complex subunit 27)
- MCM3AP (minichromosome maintenance complex component 3 associated protein)
- SULT2B1 (sulfotransferase family 2B member 1)
- EFNA3 (ephrin A3)
- SNX1 (sorting nexin 1)
- NUDT1 (nudix hydrolase 1)
- SOX4 (SRY-box transcription factor 4)
- STX16 (syntaxin 16)
- ZGPAT (zinc finger CCCH-type and G-patch domain containing)
- WSCD1 (WSC domain sialate O sulfotransferase 1)
- PLPPR2 (phospholipid phosphatase related 2)
- RGS3 (regulator of G protein signaling 3)
- EDC4 (enhancer of mRNA decapping 4)
- ETNK1 (ethanolamine kinase 1)
- NOTCH2 (notch receptor 2)
- NFKBIL1 (NFKB inhibitor like 1)
- LDLR (low density lipoprotein receptor)
- TNFRSF10B (TNF receptor superfamily member 10b)
- MED8 (mediator complex subunit 8)
- HLA-E (major histocompatibility complex, class I, E)
- DENND2A (DENN domain containing 2A)
- SLC25A14 (solute carrier family 25 member 14)
- H2BC8 (H2B clustered histone 8)
- TSC2 (TSC complex subunit 2)
- DDX49 (DEAD-box helicase 49)
- UBTF (upstream binding transcription factor)
- SEC14L1 (SEC14 like lipid binding 1)
- HECTD3 (HECT domain E3 ubiquitin protein ligase 3)
- SEC23A (SEC23 homolog A, COPII component)
- RNFT2 (ring finger protein, transmembrane 2)
- ARF3 (ARF GTPase 3)
- KRI1 (KRI1 homolog)
- WDR46 (WD repeat domain 46)
- WIZ (WIZ zinc finger)
- PBX2 (PBX homeobox 2)
- MICALL1 (MICAL like 1)
- RAD50 (RAD50 double strand break repair protein)
- ATG13 (autophagy related 13)
- ACAA2 (acetyl-CoA acyltransferase 2)
- NT5DC2 (5'-nucleotidase domain containing 2)
- PIEZO1 (piezo type mechanosensitive ion channel component 1 (Er blood group))
- PARVA (parvin alpha)
- SLC38A12 (solute carrier family 38 member 12)
- BRAP (BRCA1 associated protein)
- POLM (DNA polymerase mu)
- ZNF609 (zinc finger protein 609)
- WIPI1 (WD repeat domain, phosphoinositide interacting 1)
- CHMP1A (charged multivesicular body protein 1A)
- NQO2 (N-ribosyldihydronicotinamide:quinone dehydrogenase 2)
- LDLRAP1 (low density lipoprotein receptor adaptor protein 1)

Decreased expression (99):
- SETD3 (SET domain containing 3, actin N3(tau)-histidine methyltransferase)
- H4C11 (H4 clustered histone 11)
- ATP11B (ATPase phospholipid transporting 11B (putative))
- TMEM168 (transmembrane protein 168)
- CEP97 (centrosomal protein 97)
- TGFBR3 (transforming growth factor beta receptor 3)
- CDCA4 (cell division cycle associated 4)
- ZNF12 (zinc finger protein 12)
- WASF1 (WASP family member 1)
- ENTPD3 (ectonucleoside triphosphate diphosphohydrolase 3)
- PEX26 (peroxisomal biogenesis factor 26)
- TTK (TTK protein kinase)
- CLDN14 (claudin 14)
- DPYD (dihydropyrimidine dehydrogenase)
- TUBA3C (tubulin alpha 3c)
- LMNB1 (lamin B1)
- CASZ1 (castor zinc finger 1)
- NLRX1 (NLR family member X1)
- SGPP1 (sphingosine-1-phosphate phosphatase 1)
- NFE2L2 (NFE2 like bZIP transcription factor 2)
- ARAP3 (ArfGAP with RhoGAP domain, ankyrin repeat and PH domain 3)
- CCNP (cyclin P)
- REPIN1 (replication initiator 1)
- A1CF (APOBEC1 complementation factor)
- ANXA2P3 (annexin A2 pseudogene 3)
- UBA3 (ubiquitin like modifier activating enzyme 3)
- CPOX (coproporphyrinogen oxidase)
- DLEU2 (deleted in lymphocytic leukemia 2)
- PFKFB3 (6-phosphofructo-2-kinase/fructose-2,6-biphosphatase 3)
- ERMP1 (endoplasmic reticulum metallopeptidase 1)
- METTL8 (methyltransferase 8, tRNA N3-cytidine)
- CLDND1 (claudin domain containing 1)
- MB (myoglobin)
- PLEKHA1 (pleckstrin homology domain containing A1)
- UBA2 (ubiquitin like modifier activating enzyme 2)
- PPRC1 (PPARG related coactivator 1)
- RLIG1 (RNA 5'-phosphate and 3'-OH ligase 1)
- DPF2 (double PHD fingers 2)
- SERPINB2 (serpin family B member 2)
- STXBP1 (syntaxin binding protein 1)
- AIRIM (AFG2 interacting ribosome maturation factor)
- RSBN1 (round spermatid basic protein 1)
- MEIS3P1 (Meis homeobox 3 pseudogene 1)
- ZNF562 (zinc finger protein 562)
- FAM114A2 (family with sequence similarity 114 member A2)
- C1D (C1D nuclear receptor corepressor)
- SLC35E3 (solute carrier family 35 member E3)
- MOB3B (MOB kinase activator 3B)
- EIF1B (eukaryotic translation initiation factor 1B)
- RESF1 (retroelement silencing factor 1)
- TMEM184C (transmembrane protein 184C)
- ZNF302 (zinc finger protein 302)
- ZBED1 (zinc finger BED-type containing 1)
- TFB2M (transcription factor B2, mitochondrial)
- PAK1IP1 (PAK1 interacting protein 1)
- PTPN9 (protein tyrosine phosphatase non-receptor type 9)
- KIN (Kin17 DNA and RNA binding protein)
- CSGALNACT2 (chondroitin sulfate N-acetylgalactosaminyltransferase 2)
- INPP5F (inositol polyphosphate-5-phosphatase F)
- MINDY3 (MINDY lysine 48 deubiquitinase 3)
- KCTD9 (potassium channel tetramerization domain containing 9)
- CASP7 (caspase 7)
- ZNF239 (zinc finger protein 239)
- AP1G2 (adaptor related protein complex 1 subunit gamma 2)
- RBBP5 (RB binding protein 5, histone lysine methyltransferase complex subunit)
- TRIM32 (tripartite motif containing 32)
- LACTB2 (lactamase beta 2)
- ANKRA2 (ankyrin repeat family A member 2)
- SELP (selectin P)
- CETN3 (centrin 3)
- CHCHD7 (coiled-coil-helix-coiled-coil-helix domain containing 7)
- MT1HL1 (metallothionein 1H like 1)
- FBXO46 (F-box protein 46)
- USP6 (ubiquitin specific peptidase 6)
- URGCP (upregulator of cell proliferation)
- MX1 (MX dynamin like GTPase 1)
- DCLRE1B (DNA cross-link repair 1B)
- KLC2 (kinesin light chain 2)
- DNAJB14 (DnaJ heat shock protein family (Hsp40) member B14)
- PAQR3 (progestin and adipoQ receptor family member 3)
- GSTM5 (glutathione S-transferase mu 5)
- TRHDE (thyrotropin releasing hormone degrading enzyme)
- TRIM5 (tripartite motif containing 5)
- NAP1L2 (nucleosome assembly protein 1 like 2)
- CDK8 (cyclin dependent kinase 8)
- KIF18A (kinesin family member 18A)
- JAM3 (junctional adhesion molecule 3)
- RPL23AP32 (ribosomal protein L23a pseudogene 32)
- TVP23B (trans-golgi network vesicle protein 23 homolog B)
- FURIN (furin, paired basic amino acid cleaving enzyme)
- NECTIN3 (nectin cell adhesion molecule 3)
- LONRF3 (LON peptidase N-terminal domain and ring finger 3)
- FEM1C (fem-1 homolog C)
- TTI1 (TELO2 interacting protein 1)
- ZNF623 (zinc finger protein 623)
- GHR (growth hormone receptor)
- PDCD10 (programmed cell death 10)
- MOXD1 (monooxygenase DBH like 1)
- TRAF6 (TNF receptor associated factor 6)
